Gene set: CPC014 PC3 6H-BRD-K19220233-10.0
Species: Homo sapiens
Database: Enrichr library LINCS L1000 Chem Pert
Set type: genes differentially expressed after treatment with a drug or compound
Resource: https://clue.io/

Up-regulated or higher (85):
ACSF2, AGER, AKAP13, AKAP17A, ALPK1, ANGEL2, ANGPT2, APOA1, ARL4C, ASS1, ATP2B1, ATP6V0A1, BAHCC1, BAX, BBIP1, BCKDHB, BMERB1, CALHM2, CALY, CASQ2, CBLB, CDKL3, CEP97, CFLAR, CLCNKB,
CLOCK, COPS8, COPZ1, COX7C, CST6, DICER1, DPT, DRD1, DTNA, DTX2, FGF18, GPRASP3, GRK6, HAVCR1, HSPA1L, HTR5A, IFNW1, IGHM, IL17RC, IL22RA1, INO80B, INTS9, IQCC, ITGB4, JUN,
KCNA3, KCTD7, KLHL20, MACO1, MALT1, MAPKBP1, MICOS10P1, MSX1, MTCL1, NOX4, NPL, NPM1, NPM3, NR4A2, OLFML2B, OR10J1, PLXNB2, PPP1R7, PROM1, PSORS1C2, PTMA, PUS7L, RGS9, RIPOR1, TBC1D1,
TEF, TG, TGM2, TM4SF1, TMEM156, TOX4, XK, ZKSCAN4, ZNF329, ZNF83

Down-regulated or lower (217):
ABCA5, ABCA6, ABCD2, ABCF1, ACAP1, ACO2, ACTN2, ADAMTS2, ADCY1, ADCY10, ADH7, AGO2, AGRP, AHNAK, AIDA, AIP, AKR1C1, AKT3, AMACR, AMDHD2, ANGPTL2, ANKRA2, ANKRD55, APOM, AQP1,
AQP4, ARG2, ARHGAP25, ARHGAP44, ARID3B, ARPC2, ARSD, ASGR2, ASIC2, ASMTL-AS1, ATP2C1, ATRX, ATXN7L1, AUH, AUP1, AURKA, B3GALNT1, BACH1, BATF, BBS4, BET1, BHLHE40, BMAL2, BNIP3L, BTC,
BTG3, BTK, C6orf62, CA4, CADM4, CALCA, CALML4, CALU, CASP3, CASP6, CCHCR1, CCKBR, CCL5, CCN2, CCND3, CCNL2, CCNT2, CCT6A, CCT8, CD163, CD84, CDC42BPA, CDH1, CEP135, CHI3L1,
CHIC2, CLDN11, CNIH1, CNTN1, COPS7A, COPZ2, CORO2A, CORO7, CPD, CPSF1, CREBBP, CRIM1, CROCC, CRYZL1, CSH1, CSNK2A1, CTRL, CYLD, CYP27B1, CYP3A5, DCAF8, DCLK2, DDX3X, DEGS1, DEPDC1,
DEPDC5, DMAC2L, DNAI2, DNAJA3, DNAJC4, DOC2B, DPP6, DPYSL3, DPYSL4, DSG2, DSN1, EDNRB, EED, EGFL6, EGFR, EIF4A1, EIF4EBP2, EPB41L2, EXOC3, FBN1, FERMT2, FHL2, FKBP4, FLNB, FLOT1,
FN1, FOXA2, FOXG1, FOXO1, FUBP3, FUT7, GDI2, GJB1, GK, GLP2R, GNA12, GNAS, GNG11, GNL3L, GOSR1, GOSR2, GPR37, GRAMD1C, GRIN2C, H4C5, HABP4, HADHA, HADHB, HAND2, HBS1L,
HCG4B, HDAC6, HDGFL3, HEBP1, HEG1, HEMK1, HIKESHI, HLA-E, HLF, HLTF, HNRNPH2, HOXA11, HROB, HSPH1, ICAM1, IFNA2, IGHM, JMJD6, JPT2, KIF14, KLHL21, LHX1, LIPA, LRP10, LSM14A,
LYRM1, MAPKAPK2, MELK, MTERF3, NAXD, NNT, NR2C2, NUS1P3, OGFOD3, OXCT1, P4HTM, PHGDH, PLAAT1, PLCB3, PPIL2, PSMA7, PSMD2, PSME2, PTK2B, PTPN6, RAB3GAP1, RAD51C, RECK, RHOV, RPN1,
RXYLT1, SEC61A2, SLC35A1, SMNDC1, SORBS3, SOX11, SPAG7, SPR, SQOR, STAT3, STAT5B, TIMP2, TMCO1, TWF2, WASHC5, XPNPEP1, ZNF586
